# GSE101546_3_v_5_setdb1_mouse

Organism: Mus musculus (genes given as human orthologs)
Source: Harmonizome dataset RummaGEO Gene Perturbation Signatures
Set type: gene perturbation
Association: gene-gene perturbation associations by differential expression of genes across RNA-seq samples from NCBI GEO
Measurement: gene expression by RNA-seq

rnaseq naives wt lymphocytes number culture days 0 strain c57bl/6 setdb1+/+ spleen cd4+ cells vs rnaseq th2 setdb1 ko lymphocytes number culture days 6 strain c57bl/6 / spleen cd4+ cells (RummaGEO, )

Increased expression (1355):
AACS, AARS1, ABCA5, ABCB10, ABCB9, ABCC1, ABI2, ACACA, ACADL, ACADM, ACAP3, ACBD7, ACO2, ACOT11, ACOT7, ACSL4, ACSL5, ACTN4, ACTR3B, ADAM15, ADAM8, ADAM9, ADAMTSL3, ADAP1, ADARB1,
ADGRE1, ADGRG5, ADIPOR2, ADORA2B, ADSL, AEBP2, AFF4, AGPAT5, AHCY, AHCYL2, AHI1, AK2, AKAP1, AKR1E2, AKT1, ALAD, ALDH18A1, ALDOA, ALDOC, ALG8, ALMS1, ALS2, ALYREF, AMMECR1, AMOTL1,
AMPD2, ANAPC15, ANGPTL2, ANKLE1, ANKRD52, ANLN, ANO10, ANXA1, ANXA2, ANXA4, AOPEP, APAF1, APOBEC3H, AQP9, ARCN1, AREG, ARFGAP3, ARHGAP11A, ARHGAP18, ARHGAP19, ARHGAP21, ARHGAP26, ARHGEF39, ARID5A, ARL6IP1,
ARMCX4, ARPC1A, ASB2, ASF1B, ASL, ASNS, ASPM, ASRGL1, ASXL1, ATAD2, ATAD5, ATF3, ATF4, ATF6, ATG9B, ATP10A, ATP1A1, ATP2A2, ATP2B4, ATP5F1B, ATP5IF1, ATP6V0A1, ATP9A, ATXN1, AUNIP,
AURKA, AURKB, AXL, B4GALNT4, B4GALT4, B4GALT5, BAG2, BAIAP3, BARD1, BASP1, BATF, BATF3, BBS12, BCAT1, BCKDK, BCL2, BCL2L2, BEX2, BHLHE40, BIRC5, BLM, BLMH, BLTP3A, BMP2K, BMP7,
BMPR1A, BNIP3, BORA, BRCA1, BRCA2, BRIP1, BSG, BSPRY, BUB1, BUB1B, BUB3, C11orf24, C12orf75, C18orf54, C1QTNF12, C21orf91, C3orf18, C6orf89, C9orf152, C9orf40, C9orf85, CA5B, CAD, CALM3, CAMK2B,
CAMK2G, CANX, CAPG, CAPN2, CARHSP1, CARNMT1, CASK, CASKIN2, CASP3, CASP6, CBR3, CBX5, CCDC102A, CCDC14, CCDC18, CCDC50, CCHCR1, CCN3, CCNA2, CCNB1, CCNB2, CCNE1, CCNE2, CCNF, CCNG1,
CCP110, CCR4, CCR8, CCRL2, CCZ1, CD24, CD44, CD81, CD82, CD83, CDC20, CDC25A, CDC25B, CDC25C, CDC42BPB, CDC42BPG, CDC45, CDC6, CDC7, CDCA2, CDCA3, CDCA4, CDCA5, CDCA7, CDCA7L,
CDCA8, CDK1, CDK2AP1, CDK4, CDK6, CDKN2B, CDKN2C, CDKN3, CDT1, CDV3, CEBPB, CEBPD, CENPA, CENPB, CENPC, CENPE, CENPF, CENPH, CENPK, CENPL, CENPN, CENPP, CENPS, CENPU, CENPW,
CEP170B, CEP192, CEP250, CEP290, CEP55, CEP76, CEP85L, CEP89, CFAP20DC, CFAP53, CHAC1, CHAF1A, CHAF1B, CHDH, CHEK1, CHEK2, CHM, CHST2, CHSY1, CHTF18, CIART, CIBAR1, CINP, CIP2A, CISH,
CIT, CITED2, CKAP2, CKAP2L, CKAP5, CKB, CKS1B, CKS2, CLCN3, CLCN5, CLDN12, CLIC4, CLPB, CLSPN, CLSTN1, CLTC, CMTM4, CMTM7, CMYA5, CNDP2, CNOT9, CNTLN, CNTROB, CORO7, COX6A2,
COX6B2, CPA3, CPD, CPNE2, CPNE3, CREB3L2, CRELD2, CREM, CRMP1, CROCC, CRTAP, CRYBG3, CS, CSF1, CSRP2, CST7, CTC1, CTDSPL, CTLA4, CTNNA1, CTSZ, CTTN, CUEDC1, CUEDC2, CUL7,
CXCR6, CYFIP1, CYP11A1, CYP19A1, CYP20A1, CYP51A1, DAB2IP, DBF4, DCLK2, DCLRE1A, DCTN2, DCXR, DDB1, DDIAS, DDOST, DDT, DDX1, DEF8, DEK, DENND5A, DEPDC1, DEPDC1B, DGLUCY, DHCR24, DHFR,
DIAPH3, DIP2A, DIP2C, DKKL1, DLGAP5, DNA2, DNMT1, DOCK5, DOK2, DRC9, DSCC1, DSN1, DST, DSTN, DTL, DUSP22, DUSP4, DUSP5, DUSP6, DUT, DYNLT3, E2F2, E2F3, E2F8, EBI3,
ECT2, EDEM1, EEA1, EEPD1, EFNA5, EGLN3, EHD1, EHD4, EHMT2, EIF2S2, EIF4A3, EIF4EBP1, EIF4H, EIF5A, ELL2, ELMO2, ELOA, ELOVL6, ELP2, EME1, EML1, ENAH, ENKD1, ENOX2, ENTPD1,
ENTPD7, EPAS1, EPCAM, EPCIP, EPHA2, EPRS1, ERCC6L, ERGIC1, ERI1, ERN1, ERO1A, ESCO2, ESPL1, ESYT1, ETF1, ETFB, ETV5, EXO1, EXTL1, EZH2, F2R, F2RL2, FABP5, FAM111A, FAM20A,
FAM20B, FAM216A, FAM229B, FANCA, FANCB, FANCD2, FANCI, FANCM, FARP1, FASN, FBLN1, FBXL19, FBXO30, FBXO33, FBXO44, FBXO48, FBXO5, FBXW8, FCHO1, FDFT1, FDPS, FEN1, FGD6, FGF2, FGL1,
FH, FHL2, FHL3, FIGNL1, FKBP5, FLOT1, FMNL2, FNDC3B, FNIP2, FOCAD, FOSL2, FOXK2, FOXM1, FOXRED2, FRMD4B, FSBP, FSD1L, FUT4, FUT7, FUT8, FZR1, G2E3, GABARAPL1, GADD45G, GALE,
GALK1, GALR3, GAPDH, GARS1, GAS2L3, GATA1, GATA3, GCAT, GCNT2, GEMIN8, GEN1, GFI1, GGTA1, GINS1, GINS2, GINS3, GIPC1, GLA, GLB1, GLIPR2, GLOD4, GLRX, GMDS, GMNN, GNA15,
GNAI1, GNAS, GNG2, GNPTAB, GOLM2, GOLT1B, GOT1, GOT2, GPAT4, GPHN, GPLD1, GPM6B, GPNMB, GPR171, GPR55, GPR68, GPRIN3, GPSM2, GPT2, GRAMD1B, GRHPR, GRK3, GSR, GSTK1, GSTT1,
GTSE1, GYS1, GZMA, H1-0, H1-1, H1-10, H1-2, H1-4, H1-5, H2AC20, H2AC25, H2AC4, H2AX, H2AZ1, H3-4, H3C1, H3C13, HACD4, HADH, HAP1, HARS1, HASPIN, HAT1, HAUS4, HAUS5,
HAUS6, HBEGF, HDAC6, HDGF, HDLBP, HEBP2, HEG1, HELLS, HEMGN, HEMK1, HIF1A, HIP1, HIP1R, HIPK2, HJURP, HK2, HLA-DMB, HLA-DOA, HMBS, HMGA1, HMGB2, HMGB3, HMGCR, HMMR, HMOX1,
HNRNPLL, HOOK2, HPS4, HROB, HSPA13, HSPA2, HSPA4, HSPA5, HSPA9, HSPD1, HTR1B, HYOU1, ICA1L, ICAM4, ICOS, ICOSLG, IDI1, IER3, IFRD2, IGF2BP3, IGSF8, IKZF4, IL10, IL10RA, IL12RB1,
IL13, IL17RB, IL19, IL24, IL2RA, IL2RB, IL3, IL4, IL4R, IMMT, IMPA2, IMPDH2, INCENP, INPPL1, IPO5, IPO7, IQGAP2, IQGAP3, IRAG2, IRF4, IRF5, ITGAV, ITGB3, ITGB5, ITIH5,
ITPR1, ITPRIPL1, ITPRIPL2, JAG1, JAK3, JCAD, JDP2, JPT2, KCNK5, KCTD17, KCTD9, KIF11, KIF13A, KIF14, KIF15, KIF18A, KIF18B, KIF20A, KIF20B, KIF22, KIF23, KIF2C, KIF3A, KIF4A, KIF5B,
KNL1, KNSTRN, KNTC1, KPNA2, KRT80, KSR1, LAMA5, LAMC1, LAMP2, LANCL2, LARGE1, LARP1, LBR, LDHA, LDLR, LGALS1, LGALS3, LGALS7, LHFPL1, LIF, LIG1, LITAF, LMAN1, LMAN2, LMBRD2,
LMNA, LMNB1, LMNB2, LONP1, LPGAT1, LPXN, LRP12, LRP5, LRP8, LRRC32, LRRC40, LRRC41, LRRC59, LRRC8B, LRRN4, LSS, LTA, LURAP1, LUZP1, LY6G5B, LZIC, MACO1, MACROH2A1, MAD2L1, MAFG,
MAGED1, MAGED2, MANF, MAP2, MAP2K2, MAP2K3, MAP3K20, MAP3K8, MAP7, MAPK13, MAPKAPK2, MAPRE2, MARCKS, MARS1, MASTL, MBD1, MBNL3, MCF2L, MCM10, MCM2, MCM3, MCM4, MCM5, MCM6, MCM7,
MCM8, MCOLN2, MCPH1, MCRS1, MCTP1, MCUB, MDFIC, MEI4, MELK, METAP2, METRN, METRNL, MFSD2A, MGAT1, MGAT2, MGAT4A, MGLL, MIA2, MICAL1, MID1IP1, MIF, MILR1, MIS18BP1, MKI67, MLKL,
MMS22L, MND1, MOCOS, MOGS, MORF4L2, MOV10, MPP2, MRE11, MRPL35, MSANTD7, MSH6, MSTO1, MTBP, MTCH1, MTHFD1L, MTHFD2, MTNR1B, MVB12A, MVD, MVK, MX1, MXD3, MYB, MYBL2, MYH10,
MYO1C, MYO1F, MYO5A, MYO5B, MYO6, MYZAP, N4BP1, NAA40, NACC1, NAF1, NAMPT, NARS1, NASP, NAV1, NCAPD2, NCAPG, NCAPG2, NCAPH, NCAPH2, NCBP3, NDC1, NDC80, NDE1, NDFIP1, NDRG1,
NEB, NEDD1, NEDD4, NEFH, NEIL3, NEK1, NEK2, NEK6, NELFE, NEMP1, NETO2, NEURL1B, NF1, NFATC2, NFIL3, NFKB1, NIBAN1, NIBAN2, NKX3-2, NLRP1, NMRAL1, NOC4L, NOCT, NOP2, NOP58,
NOP9, NPAT, NPLOC4, NPTN, NQO2, NRM, NSD2, NSDHL, NSL1, NSMCE1, NT5DC2, NTS, NUCB1, NUCKS1, NUCLEOLIN, NUDCD2, NUDT5, NUF2, NUP133, NUP155, NUP205, NUP210, NUP37, NUP62, NUP93,
NUPR1, NUSAP1, OAF, OAS3, OAT, ODC1, ODF2, OIP5, OIT3, OPTN, ORC1, ORC2, ORC6, OSBPL3, OSBPL5, OXCT1, P2RX7, P2RY1, P4HB, PACSIN2, PADI3, PAFAH1B2, PAFAH2, PALB2, PALM,
PARP1, PARPBP, PASK, PAWR, PAXBP1, PAXIP1, PBK, PC, PCK2, PCLAF, PCM1, PCNA, PCYOX1L, PDCD1LG2, PDIA3, PDIA4, PDIA6, PEBP1, PENK, PFAS, PFKL, PFKM, PFKP, PGAM1, PGGT1B,
PGK1, PGM1, PHC3, PHF10, PHF19, PHGDH, PHLDA3, PHLDB1, PHLPP2, PI4K2B, PIDD1, PIERCE1, PIF1, PIK3CG, PIM1, PIM2, PIM3, PIMREG, PIP5K1B, PKM, PLA2G12A, PLA2G6, PLCB3, PLCB4, PLCD1,
PLCD3, PLCL1, PLEKHO2, PLIN3, PLK1, PLK2, PLK3, PLK4, PLOD2, PLP2, PLRG1, PLTP, PLXDC2, PLXNA1, PLXNB2, PLXNC1, PMAIP1, PMF1, PMVK, POC1A, PODNL1, POLA1, POLA2, POLD1, POLD3,
POLE, POLE2, POLH, POLK, POLQ, POP1, PPA1, PPIL1, PPP2R1A, PPP3CC, PRC1, PRDX2, PRDX4, PRELID1, PRELID2, PRELID3B, PREP, PRIM1, PRIM2, PRNP, PROS1, PRPF19, PRPF31, PRR11, PRR13,
PRRG4, PRSS57, PRXL2A, PSAT1, PSMA5, PSMB4, PSMB5, PSMC1, PSMC3, PSMC4, PSMC6, PSMD1, PSRC1, PTER, PTGIR, PTH, PTPN13, PTPN3, PTPN7, PTPN9, PTPRJ, PTPRS, RAB19, RAB8B, RACGAP1,
RAD23B, RAD50, RAD51, RAD51AP1, RAD54B, RAD54L, RADX, RAI14, RALB, RALGDS, RANBP1, RANGAP1, RAP1A, RAP1GDS1, RAP2A, RAPGEF5, RAPSN, RASGRP4, RBBP4, RBBP7, RBBP8, RBM3, RBM47, RBPJ, RCC1,
RDH11, RECQL4, REEP3, REPIN1, RESF1, RFC1, RFC2, RFC3, RFC4, RFC5, RFWD3, RGCC, RGS1, RGS12, RGS9, RHOQ, RILPL1, RILPL2, RIPK3, RMI2, RNASEH2B, RND3, RNF125, RNF128, RNF149,
RNF152, RNF157, RNF19B, RNF216, RNH1, RNPEP, RPA2, RPN1, RPN2, RPP25, RPRD1A, RPS6KA5, RRAGD, RRBP1, RRM1, RRM2, RSL1D1, RUVBL1, RXRA, RYK, S100A1, S100A13, S100A6, SACK1D, SAE1,
SANBR, SAP30, SARS1, SASS6, SCARB1, SCCPDH, SCO1, SCPEP1, SDF2L1, SDF4, SEC11C, SEC24D, SEC61B, SELENOH, SELENOM, SEPHS1, SEPHS2, SEPTIN11, SEPTIN5, SEPTIN8, SERHL2, SERINC3, SESN2, SETDB1, SFXN1,
SGO1, SGO2, SH2D5, SH3BGRL2, SH3RF1, SHCBP1, SHMT1, SHMT2, SHROOM3, SIL1, SIRAL1, SIVA1, SKA1, SKA2, SKA3, SKP2, SLA, SLA2, SLBP, SLC12A2, SLC15A1, SLC15A3, SLC16A1, SLC16A3, SLC19A2,
SLC1A4, SLC25A1, SLC25A12, SLC25A13, SLC25A4, SLC25A5, SLC27A1, SLC2A1, SLC2A6, SLC30A4, SLC35B4, SLC37A3, SLC38A1, SLC38A6, SLC39A4, SLC39A6, SLC39A8, SLC43A3, SLC4A7, SLC66A2, SLC68A1, SLC6A19, SLC75A1, SLC7A5, SLC9D1,
SLCO4A1, SMARCB1, SMC2, SMC5, SMCO4, SMO, SMPD4, SMTN, SMYD2, SNAI3, SNAP47, SND1, SNX9, SOAT1, SOAT2, SOCS1, SOCS2, SORD, SOWAHC, SPAG5, SPATA24, SPC24, SPC25, SPDL1, SPECC1,
SPRY1, SPTLC1, SQLE, SRP72, SSR1, SSR2, SSR3, ST3GAL2, ST8SIA4, STAG3, STARD4, STARD9, STAU2, STC1, STC2, STIL, STK16, STK32C, STK39, STMN1, STRAP, STT3A, STT3B, STX11, SURF4,
SUSD3, SUV39H2, SUZ12, SV2C, SWAP70, SYCE2, SYK, SYNE3, SYTL1, SYTL3, TACC3, TADA2A, TAF1D, TAFA3, TANC2, TARM1, TARS1, TBC1D31, TBC1D9B, TBCD, TBL2, TCEA3, TCF19, TCP1, TDRKH,
TEDC1, TENT5A, TEP1, TET2, TEX15, TEX2, TFDP1, TFDP2, TFG, TFRC, TG, TGFB1, TGFBR1, TGM2, THOP1, TIAM1, TIMELESS, TIPIN, TJP2, TJP3, TK1, TKT, TM6SF1, TM7SF3, TMED10,
TMEM109, TMEM132A, TMEM165, TMEM176A, TMEM176B, TMEM205, TMEM237, TMEM256, TMEM41B, TMEM97, TMPO, TMTC4, TNFAIP8, TNFRSF18, TNFRSF1B, TNFRSF4, TNFRSF8, TNFRSF9, TNFSF10, TNFSF11, TNFSF13B, TNFSF14, TNP2, TOM1L2, TOP2A,
TOPBP1, TP53I11, TPI1, TPM4, TPST1, TPX2, TRAFD1, TRAIP, TRAT1, TRERF1, TRIB1, TRIB3, TRIM16, TRIM24, TRIM28, TRIM35, TRIM37, TRIP10, TRIP13, TRPV2, TSEN34, TSPAN31, TSPAN4, TSPOAP1, TTC39B,
TTC39C, TTF2, TTK, TUBA1B, TUBA1C, TUBA8, TUBB, TUBB3, TUBB4B, TUBB6, TUBE1, TUBGCP2, TXNDC5, TXNL1, TXNRD1, TYMS, UAP1, UBE2C, UBE2O, UBE2S, UBL3, UCK2, UHRF1, ULBP1, UMPS,
USP1, USP14, VAMP3, VARS1, VASN, VAV2, VAV3, VDAC1, VDAC3, VEGFB, VIM, VMP1, VRK1, WARS1, WDFY2, WDHD1, WDR59, WDR6, WDR62, WDR75, WDR76, WDR90, WEE1, WNT6, WNT9A,
XBP1, XPNPEP1, XPO7, XPOT, XRCC2, XXYLT1, YARS1, YBX1, YBX3, YES1, YIF1B, ZBTB38, ZC3H7B, ZC3HAV1L, ZCCHC18, ZCCHC24, ZCCHC3, ZDHHC2, ZFAND4, ZGRF1, ZMAT3, ZMYND19, ZNF280B, ZNF367, ZNF518B,
ZNF608, ZNF821, ZRANB3, ZWILCH, ZWINT

Decreased expression (776):
ABCB11, ABI3, ABLIM1, ABLIM3, ABTB3, ACER2, ACKR5, ACOT13, ACP3, ACP5, ACSS1, ACSS2, ACTA2, ACTN1, ACTR6, ACVRL1, ACYP1, ADAM22, ADAMTS14, ADAMTS17, ADAMTS6, ADD3, ADGRE5, ADH1C, ADRB2,
AFF3, AFP, AIG1, AKAP8, AKT3, ALDH6A1, ALDH8A1, ALKBH4, AMIGO2, AMPD1, AMPD3, ANKMY2, ANKRD12, ANKRD23, ANKRD60, ANP32A, AP3M2, APBB1IP, APP, AQP11, ARAP2, ARHGAP25, ARHGAP29, ARHGAP39, ARHGAP42,
ARHGEF18, ARID3C, ARID4A, ARL3, ARL5C, ARRB1, ARSB, ARSK, ART4, AS3MT, ASB13, ASDURF, ASIC5, ATP1B1, ATP1B3, ATP5ME, ATP6V1D, ATP8A1, ATP8B4, B3GNT5, B4GALNT1, BACH2, BANK1, BARHL1, BAZ2B,
BBS2, BCL11B, BCL6, BCL9L, BEND5, BFAR, BIN1, BLOC1S1, BOLL, BPGM, BRDT, BTG1, BTG2, BTLA, C19orf33, C1orf35, C21orf140, C22orf39, C2CD4C, C2orf76, C3orf62, C3orf70, C4orf50, CACNA2D4, CALHM6,
CAMSAP2, CARD11, CARD9, CARNS1, CBR1, CBX7, CCDC125, CCDC126, CCDC152, CCDC171, CCDC186, CCDC30, CCDC9, CCDC90B, CCM2, CCPG1, CCR7, CCR9, CD101, CD1D, CD226, CD27, CD2AP, CD3D, CD3G,
CD4, CD46, CD7, CD72, CD84, CD86, CD8B, CD9, CD96, CDADC1, CDC14B, CDC40, CDH5, CDK5R1, CDKN1B, CEP97, CERS6, CETN3, CFAP74, CHL1, CHPT1, CHST10, CIRSR, CLCF1, CLDN10,
CLK4, CNGA1, CNKSR3, COMMD8, CORIN, CPM, CREBL2, CREBRF, CRLF3, CRTAM, CRYGS, CSRNP2, CTSO, CTSS, CTSW, CXCR5, CYB561D1, CYP2R1, CYP2S1, CYP39A1, CYP4V2, CYRIA, CYTH3, DAPK1, DAPL1,
DCP1B, DCUN1D1, DCUN1D4, DDR1, DDX5, DEMA1, DENND2D, DGKA, DHRS2, DLEU7, DMBT1, DNAJB2, DNAJB4, DNAJB9, DNAJC28, DNAJC6, DNTT, DOC2A, DOCK11, DOCK4, DPP4, DRC3, DRC8, DSE, DSTYK,
DTX1, DTX4, DUSP1, DUSP2, DYRK2, DZIP1, EARS2, EBAG9, EEF1B2, EFHC2, EGFL8, EHD3, ELAC1, ELK4, EMC9, EMID1, ENPP4, ENPP5, ENTREP3, EPB41, EPB41L1, EPB41L4A, EPHX1, ESR1, ESYT2,
EVL, EXOSC6, EXT1, F2RL1, FAM186B, FAM3C, FAM50A, FAM78A, FBXO32, FCHSD1, FGD3, FMO1, FMO5, FN3K, FOXO1, FOXP1, FOXP3, FRAT1, FRAT2, FRY, FSD2, FYCO1, FYN, G0S2, G6PC2,
GAB3, GABRB2, GABRR2, GALNT10, GALNT16, GALNT9, GAPT, GGCT, GGT5, GIGYF2, GIMAP1, GIMAP4, GIMAP8, GLCCI1, GLI2, GLIS3, GLRX2, GPR155, GPR18, GPR183, GPR37, GPR83, GPRASP1, GPRC5B, GRAMD2B,
GRIP2, GRM6, GSAP, GUCA1B, GUCD1, GUCY1A1, GUCY1B1, HACD2, HBP1, HCK, HCST, HECA, HEXIM1, HID1, HLA-DOB, HMG20A, HNRNPH3, HOXA7, HOXC4, HPX, HSD11B1, HSD17B11, HSD17B8, HSDL1, HSPA12A,
HSPBAP1, HVCN1, IBSP, IDNK, IER3IP1, IFIT2, IFITM10, IFT80, IFTAP, IGF1R, IGFBP4, IKBKB, IKBKE, IL11RA, IL18R1, IL27RA, IL6R, IL6ST, IL7R, INPP1, INPP5F, IPCEF1, IRAK3, IRF1, IRF2,
IRF2BPL, ITGA4, ITGA6, ITGAM, ITGAX, JAKMIP1, JMY, JUN, KAT6B, KCNA2, KCNH5, KCNH6, KCNIP2, KCNJ16, KCNMB4, KDM7A, KIAA0040, KIAA1328, KIF1B, KIF21B, KIFC2, KIZ, KLF12, KLF13, KLF2,
KLF3, KLF7, KLHDC1, KLHL14, KLHL24, KLHL3, KLHL5, KLHL6, KLRK1, KMT5B, KPNA4, KRAS, KSR2, KYAT1, LARS2, LAX1, LBH, LBX1, LDLRAP1, LEF1, LENG1, LENG9, LETM2, LHFPL3, LHX9,
LIPA, LONP2, LONRF2, LPAR6, LRIG1, LRRC23, LRRC3B, LRRC75B, LRRC8D, LSP1, LY75, LYPD6B, LYSMD2, LZTFL1, MACROD1, MAML2, MAP3K9, MAP4K3, MAP4K5, MARVELD1, MAST4, MBLAC2, MC3R, MCCC1, MCTP2,
MEIS3, MELTF, METTL18, MEX3B, MGST2, MIPOL1, MOB3B, MOGAT1, MSN, MSRB2, MTSS1, MTURN, MYBPC3, MYLIP, NACC2, NCK1, NCKAP5L, NCMAP, NDRG3, NFAM1, NFE2L2, NFKBIA, NIM1K, NIPAL1, NOD1,
NODAL, NPC2, NR1D2, NR2E3, NR4A3, NSA2, NSG2, NT5C1B, NT5E, NTN1, NUAK2, NUDT16, NUDT6, NXPE3, OPRM1, OR2B2, OR52W1, ORAI2, OSBPL9, OTUD1, OVGP1, PACSIN1, PAIP2, PAK1, PALM2AKAP2,
PALM3, PAQR7, PARP6, PARP8, PATJ, PAX4, PBXIP1, PCED1B, PCMTD1, PCMTD2, PCNX4, PCSK1, PDCD4, PDE2A, PDE3B, PDE4B, PDK1, PDLIM4, PDLIM5, PEA15, PEAK1, PELI1, PFDN2, PGM2L1, PGPEP1L,
PHF21A, PIERCE2, PIK3IP1, PIK3R5, PIP4K2A, PITPNC1, PLA2G1B, PLAT, PLCB2, PLCXD2, PLEKHA1, PLEKHG2, PLP1, PMEL, PNMA8C, PNPLA7, POLR3GL, POU2AF1, POU2F2, POU6F1, PPARGC1B, PPDPF, PPM1K, PPP1R13B, PPP1R15A,
PPP2R5A, PPT2, PRAG1, PRF1, PRG4, PRICKLE2, PRKCB, PROP1, PRR33, PRRT1, PRXL2C, PSAPL1, PTGFRN, PTK2, PTPN12, PTPN6, PTPRN, PYROXD2, QPCT, RAB11FIP4, RAB3IP, RAB6B, RALGPS2, RAMP1, RAP2B,
RAPGEF4, RAPGEF6, RASA1, RASA3, RASAL1, RASGRP2, RASSF2, RASSF3, RBBP8NL, RBM38, RCN3, REEP6, RERE, RFLNB, RFTN2, RFX3, RGMB, RGS10, RGS11, RGS2, RHOBTB2, RHOH, RIPOR2, RNASE6, RNF122,
RNF139, RNF167, RNF32, RNF43, RPL13A, RPL17, RPL21, RPL23, RPL26, RPL35A, RPL5, RPS16, RPS23, RPS24, RPS29, RPS6KA2, RRM2B, RSF1, RTP4, RUNDC3B, S100Z, S1PR1, SACK1F, SAFB2, SAG,
SAMD3, SAMD9L, SAP18, SARAF, SARDH, SAYSD1, SBK1, SCAPER, SCG5, SCML4, SCP2, SCRN3, SDC3, SEC31B, SELE, SELENOP, SELL, SENP7, SEPTIN6, SERPINI1, SESN1, SESN3, SEZ6L2, SFXN2, SFXN3,
SGK3, SH2D4B, SH3BP5, SH3PXD2A, SHLD1, SHPK, SIAH1, SIPA1L2, SIRAL2, SIT1, SLAMF6, SLC10A1, SLC12A7, SLC16A5, SLC17A5, SLC25A27, SLC26A1, SLC27A5, SLC35A5, SLC49A4, SMAD4, SMAD7, SMC6, SMIM30, SMPDL3A,
SMURF2, SNAPC5, SNN, SNRK, SNTB1, SNX29, SORBS1, SORCS2, SOX4, SP100, SP4, SPACA1, SPATA1, SPATA31F1, SPATA6, SPATC1, SQOR, SRMS, SRSF12, SSBP2, SSH2, ST8SIA1, ST8SIA6, STAMBPL1, STARD5,
STAT1, STK10, STK17B, STK38, STK4, STXBP3, SUSD6, SYF2, SYNE1, SYTL2, TACC2, TAF13, TAGAP, TANC1, TBC1D16, TBCA, TCF20, TCF7, TCP11L2, TDRD5, TDRP, TENT5C, TET1, TEX13B, TFCP2,
TGFBR2, THRA, TIMP2, TLE4, TLR7, TM2D1, TMEFF1, TMEM121B, TMEM123, TMEM156, TMEM191C, TMEM233, TMEM42, TMEM63A, TMEM65, TMEM71, TMEM87B, TMIE, TMSB10, TNFAIP3, TNFRSF12A, TNFRSF14, TNFRSF19, TNFRSF25, TNIK,
TNIP1, TNN, TNNT2, TPH2, TRAF5, TRIB2, TRIM13, TRIM56, TRIM58, TRIM60, TRIR, TRPM1, TRPS1, TRPT1, TSC22D3, TSPAN32, TTC28, TTC3, TTYH3, TULP2, TXK, TXNIP, TZMP1, UBASH3B, UBE2D1,
UBE2H, UBE2K, UBE3D, UGCG, UNC5CL, USE1, USP12, USP2, USP28, USP3, UTRN, UVSSA, VAMP1, VAMP5, VANGL2, VIPR1, VPS37B, VSIR, WDR41, WDR97, WFIKKN2, WNK3, WNT8A, XKRX, XRCC4,
XYLT2, YAE1, YPEL3, ZBTB18, ZBTB20, ZBTB4, ZC3H12B, ZC3H6, ZCCHC12, ZDHHC15, ZDHHC20, ZFP14, ZFP36L1, ZFYVE28, ZHX2, ZNF174, ZNF260, ZNF354C, ZNF454, ZNF827, ZNF831, ZNRF2, ZSCAN10, ZSCAN18, ZSCAN2,
ZSCAN30

Study: GSE101546
Link: https://rummageo.com/term-search?q=GSE101546
